# CPC017 A549 6H-ikk 16-10.0

Organism: Homo sapiens
Source: Enrichr library LINCS L1000 Chem Pert
Set type: genes differentially expressed after treatment with a drug or compound
Resource: https://clue.io/

Up-regulated or higher (138):
ADH5, AFF1, AK2, AMACR, ANKMY1, ANKRD10, ANKRD6, ANXA11, APOE, APRT, ARHGAP35, ARID3B, ASCL1, ASMT, ASPA, ATF2, ATF4, ATN1, ATP2A3, ATP2B1, ATP6V0A1, ATP9A, B4GALT4, BAHCC1, BAP1,
BBS1, BCKDK, BCL10, BCR, BHLHE40, C1orf54, C5, CA4, CA6, CACNA1D, CACYBP, CALY, CAPG, CAPRIN1, CBFA2T2, CCL25, CCNA1, CCND2, CCR3, CD40, CD74, CDC20, CDC40, CDC5L, CDH2,
CDH3, CELA2B, CEP135, CEP76, CEP83, CGREF1, CH25H, CHRDL1, CLPX, COL5A3, COPS7A, CRBN, CRISP1, DAG1, DDB2, DDIT4, DDX49, DENR, DOK4, DPT, DUSP3, ELK1, ENDOU, ENPP1, ENTREP3,
EP400, ERG28, FAM163A, FAM53C, FBXO24, FCER1G, FFAR2, FGA, FOSL2, FOXA2, FOXC2, GJB1, GLP2R, GNB5, GOLGA1, GRIK1, GUCY1B1, GUCY1B2, GULP1, HCG4B, HDAC6, HFE, HIGD1A, HIGD1B, HNRNPDL,
HSD17B11, ICAM1, IGHM, ISOC1, ITGA4, JPT2, KAT6A, KCNK1, KLF3-AS1, KLHL26, KLRC3, KXD1, LMO4, LSM14A, MAB21L1, NAP1L1, NAXD, NOS3, NOTCH1, NPM1, NUP85, PIGF, PPP2R5B, PPP3CC, PTBP2,
REG1CP, RHOV, STK10, TAF1A, TAF4, TALDO1, TANC2, TASL, TAX1BP1, TOMM70, TRIM13, UBQLN2, UGDH

Down-regulated or lower (90):
ABCC6 ABCC8 ACAA1 ACOT7 ACSBG1 ADAM17 ADGRE3 ADRA1A AGGF1 AMD1 APOA1 ARHGAP25 ARMC9 ASS1 ATP6V1D AURKA B3GALT1 BBS4 BCLAF1 CAT CCDC92 CCL5 CD86 CDC16 CDC27
CDC6 CDK10 CHD8 CHL1 CNOT3 CNOT8 COASY COL16A1 COPS8 COPZ1 CSTF1 CUL9 CYLD DNAJC4 DNPH1 DPF2 DPY19L2P2 ECEL1 EED EIF2B3 EIF2S1 ELP5 ELSPBP1 ENTPD7 FAM8A1
GPER1 GPX7 GTF2E2 GYG2 H3C11 HFE HOMER2 HPCA HSPG2 HSPH1 ID4 IFI44L IFNA2 IL16 IL1B ITGB2 ITSN1 KIF3B KIR3DL1 KNOP1 KRTAP9-9 LILRB3 MELK NFIB NRAS
NUMA1 OGFRL1 PHKA1 PRKCI PUF60 SQSTM1 STAT5B SYNRG TGM4 TRAM2 TRAPPC13 TRIB3 TSKU UBE2A XBP1
